KDM5C
Homo sapiens, Harmonizome dataset CM4AI KOLF21J CRISPRi Gene Perturbation Atlas

lysine (K)-specific demethylase 5C. This gene is a member of the SMCY homolog family and encodes a protein with one ARID domain, one JmjC domain, one JmjN domain and two PHD-type zinc fingers. The DNA-binding motifs suggest this protein is involved in the regulation of transcription and chromatin remodeling. Mutations in this gene have been associated with X-linked mental retardation. Alternative splicing results in multiple transcript variants. [provided by RefSeq, Apr 2009] (NCBI Entrez Gene Database, 8242)

Set type: gene perturbation
Association: gene-gene perturbation associations by differential expression of gene A following perturbation of gene B
Measurement: gene expression by RNA-seq

Increased expression (225):
C1orf162, PDIA2, TNNI2, RNF168, UMOD, GSTM5, GJA10, KCNJ5, PAX1, ARHGAP36, FGL2, CAMP, LRIT3, TMCO2, FOXD4, SLC22A11, NRN1, CD274, MYBPHL, SERPINA11, MC4R, GDNF, GRIA2, SSTR5, TAS2R10,
PRDM12, BMP5, ETV2, HIC1, STEAP4, KIAA1755, MS4A6A, HIGD1C, BHMT2, FAM216B, SSTR3, TNFSF18, TNFSF10, REN, C3orf22, SPP2, CPB1, NPIPA8, TMCO5A, PITX1, IL4, CIMIP2A, PLPP2, GNGT2, ARX,
PNLIPRP3, SPIC, FMO2, MLN, ANO1, ADRB1, CCDC198, MSANTD5, LITAFD, NOTCH2NLB, TMA7B, H4C15, OR52P1, EZHIP, CPHXL, CBY2, BNIP5, OR1C1, TTR, TSPAN1, C9, UTS2, TACR2, CNTFR, EXOC3L1,
TCF23, RASAL3, CIROZ, KLRF1, OPN4, IL7R, GPR37L1, UGT2B4, GATA5, SLC22A8, HNF1B, LTK, GDF7, GDF9, OR10AG1, MIA, ENTPD8, RGS4, LYPD5, HMGB4, PEG10, GPR142, CABP7, MBOAT4, MORC1,
STAB1, HTR2A, GBA3, CLPS, HSPB7, OR56A4, NOX1, LOC101929614, TNFRSF10A, KCNN4, PLA1A, EGR2, CD5L, HMGCS2, KLK7, CWH43, TPPP3, CALHM3, GOLGA6A, EMX2, WNT7A, LYZ, DDI1, ACKR1, KCNJ16,
TEX26, CACNG3, ABCD2, GRAP2, CALML3, DKK2, GALNT5, PATE1, PF4V1, CEACAM21, SRD5A2, PPEF2, WNT4, NTSR2, PRG2, APOA5, ITGAX, NUTM2D, C9orf57, CDHR4, SULT2A1, GNGT1, SEMG1, ODC1, BHLHA9,
LONRF2, VEPH1, ELP3, LRRC4C, SEC22B, CACNG8, MEF2C, CHORDC1, SLC17A7, SRPRA, MINDY1, ATP6V1F, HENMT1, MAP4K5, FXN, BUB1, FUBP3, CRABP1, MYPN, MYOT, ZFP14, CASQ1, DDA1, TNFSF4, TMC2,
IER5L, GOLM1, LRRC9, CEP250, SYNPO2, NR1I2, KDM1A, NSMAF, MRPL22, TIFA, NPIPB7, ARK2N, LRRC28, GSTO2, TMEM11, RANBP2, PMEPA1, HMCN2, SH3PXD2A, NDUFB3, ADAMTS19, ID3, SH3GL3, PLLP, TECR,
RNF213, H4C2, ZFPM1, TPP2, TBX22, HLA-DOB, ARID2, NFKBIL1, RSF1, TAC4, DNAJB5, IPPK, PPP2R2B, AKR1D1, KRTCAP3, RCAN3, CYP2U1, GLS, PALM3, MPV17L, ZFP42, LIPT2-AS1, PCDHAC1, CMTM2, ARL17B

Decreased expression (120):
MAPK8IP2, CFAP61, MKNK2, C8orf34, DNAJB13, IGFL4, PTPRB, NRIP2, LRRN4, CCDC170, CST1, FCN3, TBC1D10C, TMEM40, VWC2L, CIMAP1D, F2, CPB2, GADL1, OR10A2, ZACN, LIX1, MS4A13, PRM1, SCNN1B,
C1orf105, ESPNL, IL19, CAMK2B, COL6A5, SARAF, NPIPA7, ZNF16, CEP85L, TCIRG1, WBP2NL, ZBTB42, LNX2, UQCRC2, EFNA1, MRPS5, RPL17, ADCY2, SPATC1L, GEMIN2, ZNF517, TNFSF13, PGBD4, TSGA10IP, KDM5C,
SNTG2, SLX4, LBR, MMACHC, PRRG1, XPO6, TRIP12, MARCHF1, AKR7A2, CDC42EP4, CYFIP2, B4GALNT3, NR2C2AP, COL20A1, IFITM2, KCNMB1, NELL1, UBXN2B, TANK, CCR10, REPIN1, SOCS1, MRPL27, TRAPPC5, CBR3,
TMED2, PSMD5, NOP16, NCK2, HMOX2, FYTTD1, DSE, ZNF629, DAW1, NRROS, C5AR1, ARHGAP31, CAMK2A, CCDC51, PACC1, AASS, SWT1, MYDGF, GPR12, PCDHGB7, SIM1, SLC16A8, CADPS, REX1BD, DDHD2,
TOM1L1, IFIT1, DARS1, TMEM167B, PGAM5, ZNF57, FAM50A, ABI2, MON2, PPP6R1, DEPDC7, DENND4B, KIF9, SRGAP3, TMEM253, DOCK3, KDELR1, GLRX3, LRRC36, STK17B
